# A-CA-04-2009(H1N1)_18hour_23935999_GSE47962

Organism: Homo sapiens
Source: Harmonizome dataset GEO Signatures of Differentially Expressed Genes for Viral Infections
Set type: virus perturbation
Association: gene-virus associations by differential expression of gene following viral infection
Measurement: gene expression by microarray

Increased expression (300):
C6orf62, CXorf38, APOL3, GBP3, CCDC71L, PCGF5, TLR3, APOBEC3G, ELK4, USF1, SCARB2, MX1, RASGEF1B, SAMD9L, UBQLN1, PHF11, IFIH1, PRRX2, JUN, MEF2C, AZI2, ZC3HAV1, MXD1, ENDOD1, PDXK,
OAS1, ISG15, MCTP2, NUDCD1, TRIM22, OAS3, BTN3A1, APOL2, CPEB2, ETV7, XRN1, USP18, TMEM140, NFIL3, DDX60, OPTN, TAP1, EIF2AK2, ISG20, LGMN, DDX60L, PTPRR, LNPEP, TNFSF10, PLAGL1,
TGFB1I1, TTC38, GBP4, APOBEC3A, RIPK1, PPP1R18, H3C15, LPAR6, ACE2, HELB, HLA-F, PSPC1, COL1A1, SP110, AP1G1, MICB, MLKL, IFI35, SLC1A3, PIM3, RTP4, USP30-AS1, TAL2, DRAM1, ITIH4,
CSTF3, AK2, SAP30BP, IER2, AFF1, SLC27A3, RNF114, PLEKHG7, SHFL, STAT1, DUOX2, THTPA, SCIN, BATF2, HIVEP2, RBBP6, C6orf141, ABCD1, HSPB9, DUOXA2, DIP2B, HSH2D, PSMA2, IFIT3, UBQLNL,
SAMD9, SLMAP, ANKLE2, SP1, ZNF532, GTF2H3, UBE2D3, RIGI, TOR1B, FAM120AOS, SLC25A37, IFIT2, STAT2, PHF8, KLHDC7B, DCLRE1C, ARMC5, ADPGK, WARS1, PLCL1, PGAP1, MARVELD2, GPBP1, SIX1, MOV10,
SLED1, OAS2, DDX52, C1orf116, FKBP1B, NUB1, JUNB, TLK2, HLA-E, ITPRIPL2, ZNFX1, BCL2L14, SOCS1, CFLAR, FBXO7, MCUB, RALB, H3C2, DTX3L, RNF19B, NUPR1, PLAAT2, SLC25A28, RCAN1, HRH1,
UFM1, RASSF10, RAPGEF3, MDM2, ENTPD5, ZC3H12C, SELENOS, IRF9, RIPK3, B2M, MFSD12, DHX58, USP41P, CEBPB, CTSS, BTN2A2, PSME1, S100A3, IL15RA, MX2, GPD2, ARLN, HCAR3, CPNE5, CDC42EP4,
IFITM4P, C2orf42, TICAM1, LIFR-AS1, TDRD7, SLC9A9, STARD5, GRK3, NLRP1, LAP3, PML, MCL1, BTN3A3, SEC11C, LAMP3, PLSCR1, DENND5A, MKNK1, PAOX, ASB7, PSME2, RAB43, RFX5, DDO, PTPRA,
ERBB3, LMO2, ZNF250, SP140L, NMT1, IFI6, PPP2R2A, LOX, EGR2, LGALS9C, ASH1L-AS1, PCF11, ETS2, TLE4, PDZK1IP1, SKIDA1, RNF122, SUB1, SELENOI, LIPA, NLRC5, NOD1, ZRSR2, APOBEC3D, PARP14,
IL18R1, RNF149, TJP1, TCF4, TMTC1, HS3ST1, CYBC1, BST2, CEBPD, ELOVL7, DRAP1, EPSTI1, UBE2L6, H2AC21, CXCL16, FAM120C, IFIT1, TIA1, CGAS, HES4, RASSF2, MT1E, XAF1, ARAP2, ZNF207,
PHLPP2, MID2, PFKFB4, PARP8, CRYBG1, GBP1, TRIP4, ID1, MYCBP2, TENT5A, H2AC6, ZBTB33, GJB3, SPATA25, BLZF1, AKIRIN2, IFIT5, BCL7B, GTPBP1, CPNE4, TNFAIP2, LAMB1, CALCOCO2, SLC25A25, KIF26B,
TSLIG2, SDCBP2, C1R, GMPR, PLPP5, TRANK1, TPI1, PLAC8, KIN, H2BC20P, PPM1J, ACTG1, RAB21, HERC6, AIDA, PKN2, THEMIS2, RAB24, PEX14, PLEKHN1, RAB35, DBF4B, HESX1, ZNF224, ZCCHC2

Decreased expression (300):
DLEU1, MTARC2, MRAS, LOC100507487, CHST9, CSNK1G3, UIMC1, CREBL2, KIDINS220, LIMS1, MSH2, HECA, TPTE2P6, ZNF436, TRAF6, TSPAN3, GCSH, RPS24, ZMYM3, RTL8A, OXSM, SATB2, MMS19, UTP15, ARNT,
TAB2, GULP1, BTF3, ITPK1, RRM1, RNASET2, GSTA3, ARFGEF1, SLC25A36, KCNJ14, RPL22, RPL13, LPP, TIGD2, KBTBD3, LAPTM4B, SHMT1, FTH1, CHADL, UPRT, BTBD7, FOXN3, TMEM209, PGBD2, RPS4X,
POLR2B, ZNF211, THOC3, IVNS1ABP, NDUFA5, TLE2, RPRM, CYP20A1, PRKCI, ZBED3, ABLIM1, RPS25, CCNQ, DDX6, HS2ST1, C19orf73, RPL6, ZNF606, SLC1A1, REEP5, EHF, PIGN, ARMCX5, TIMM29, LGALS8,
POLR1F, CDK14, COG6, NFIA, EFHD1, GFOD3P, RBFA, AHR, GRAMD4, SLC66A3, PUSL1, CEP20, CD302, LRIG1, TTC19, PTPN4, MAEA, MRPS9, RPL31, DBNDD2, NOA1, TBC1D10A, PPFIBP2, CHRNA7, LOC389705,
MOAP1, KITLG, ACOT1, AMMECR1L, PPIA, TM2D3, NAA30, RPL23A, DIPK2A, HNRNPC, MGST1, ADH1C, ZFP62, CLINT1, FASTKD5, LOC100506098, LOC100132167, GTF2A2, PTPDC1, BHLHE41, TRIQK, CHMP3, CMPK1, SIRT4, IQCH-AS1,
DAZAP2, RPL30, ANKRD27, SGSM2, PPP1R14B, MFF, NDUFAF8, PLSCR3, NEMF, SESN1, PCYOX1L, SUCLG1, AMZ2P1, DIAPH3, TMEM184C, UBE2E3, CHKA, RPS3A, PMPCB, KIAA1143, WARS2, OAZ2, IP6K2, OAT, UQCRB,
ATP5PO, RAD21, EEF2, PPP3CA-DT, LRRC8B, DEPTOR, RPS2P32, TMCO6, COX18, ZNF346, GNAQ, PIBF1, MKKS, RPSA, ZYG11B, CYP4X1, KRTCAP3, TFDP2, H3C1, OSBPL9, TP53INP1, TMEM42, TMEM37, NAA50, RBL2,
SLC25A29, NME1, TWF2, UBTD2, PSIP1, BCAT2, COPS7A, ENAH, UBE2K, GID8, RPS7, PARP16, TTYH3, PECR, ADI1, MDP1, HTATSF1, IDH1, IGBP1, PTPN13, ARL15, ETFB, USP39, GATD3, MAP3K3,
NDUFS7, EGLN2, DDIT4L, PTPN3, FASTK, RETREG2, REEP6, ANKMY2, MEPCE, MTREX, PIGR, OXTR, ZNF25, NAA16, SRSF8, USP48, ERCC2, MLYCD, TSHZ2, WASHC5, CDS1, LASP1, POLA1, TMEM168, ERMP1,
PHETA1, SEPHS1, TCEA2, FNIP2, MMUT, CTIF, MOCS2, EBPL, B3GNT3, B3GNT5, ARRB2, RAD17, CYB5A, EIF3E, PPCS, GALNT7, CCDC6, GLRX5, STK17B, RILPL2, TGFBR2, PSTK, GATM, HDAC5, ROM1,
SIRT3, UBL3, ANAPC16, KLHL2, ALDH6A1, RMND5A, STX3, XKR8, SMYD3, RTN4, CEMIP2, NNT, PAGR1, MON2, RIMS1, LAGE3, EIF3K, NUPR2, TCFL5, ATRN, CPLANE1, KRAS, MTA3, SNAP47, KLHL36,
PUM2, REV3L, PAM, HYI, RPL15, PPP1R9A, ZNF236, FOXO1, RPAIN, SLC46A3, RAB37, MRRF, NUDT7, FYRD1, GGCT, ZMAT3, PHTF2, EXPH5, CALM1, BTBD1, PDS5B, CASP6, C2orf15, PHKB, MEIS2

Study: GSE47962
Link: http://www.ncbi.nlm.nih.gov/geo/query/acc.cgi?acc=GSE47962
